Organism: Homo sapiens
Source: Enrichr library LINCS L1000 Chem Pert
Set type: genes differentially expressed after treatment with a drug or compound
Resource: https://clue.io/

Up-regulated or higher (20):
NVL, KIAA0485, BCL10, SYK, DBH, QKI, ATP2A3, HEMK1, RELB, ASMT, ASAH1, MARS1, HLA-DQB1, FDPS, CEBPD, DNAH3, LINC00472, JAG2, AOX1, CD7

Down-regulated or lower (9):
APOC4, ASGR2, ASIC2, C19orf53, CALML4, CREBBP, GMFB, GRN, KCNJ12

Set: CPC006 PC3 24H-BRD-K60219430-10.0
